Organism: Homo sapiens
Source: Harmonizome dataset Carcinogenome Chemical Perturbation Carcinogenicity Signatures
Set type: small molecule perturbation
Association: gene-small molecule perturbation associations by differential expression of gene following small molecule perturbation
Measurement: gene expression by L1000 assay

Increased expression (298):
TXNRD1 LCN2 ABHD4 FCHO1 STK10 ABCB6 CXCL2 ADRB2 LOXL1 TIAM1 CCL2 RPL39L MAMLD1 HMOX1 LRP10 CEBPD NR1H2 KEAP1 SSBP2 RAB21 IKZF1 STAP2 SQSTM1 KIFBP GRWD1
RELB CBR3 OXCT1 OSMR GFOD1 C2CD2 CHMP6 MLLT11 GRB10 C1QTNF3 TXNL4B SYNE2 SLC25A14 UGDH ARL4C KCNK1 PRKAG2 RAB4A SIK3 LOC122526780 SNAP25 SLC3A2 ABCC5 TRIB3 DYNLT3
RAP1GAP E2F2 CDH6 ZNF354A KLRC1 CGRRF1 HDGFL3 DDIT4 EPHA3 CSK IL1B DIPK1A OSGIN1 SCYL3 RAB11FIP2 HEBP1 PEX11A PLP2 DCUN1D2 PCK2 UBQLN2 SLC7A11 GSTZ1 BACE2 LPAR2
XPNPEP1 ASAP1 WWC3 CLPX KLRC3 ZHX2 NR0B1 ABHD6 RPP38 TARS1 ABL1 RAPGEF1 NR3C1 CBR1 COL11A1 SPON1 PLAAT4 ARHGAP25 DNM1 KLHL21 PSD3 PHYHIP CXCR4 APOA4 CHN1
ACVR1 ST6GALNAC4 MYC EIF4EBP1 CAVIN3 TWSG1 GHR TBPL1 PRKCH EPHB2 BACH2 RRAGA ZKSCAN2 STAT4 ANO10 NAP1L2 CAPN1 HERC6 REG1A RAB31 ZFC3H1 COLGALT1 LPCAT3 UST RPGRIP1L
CYP4F11 TRIL PRND SLC50A1 CASK PKN1 DDR1 POLD4 SLITRK2 SCN1A SMARCD3 MMP1 FKBP14 MTHFD2 NLGN1 STK32B DDA1 CAMTA2 BCR SLC16A2 PSMB8 SHC1 CCDC85B TRPV6 MAPKAPK2
IKBKE SLC1A5 CDC37L1 METTL18 GPR45 CEMIP2 EFNA4 DUSP6 ZAP70 MTERF3 LILRA4 DNAL4 SYCP1 DPY19L1 AADAC CD40LG GLI2 SNX19 KIT JAK1 MEPCE VPS28 MN1 SLC25A46 CDH22
BAD OPCML PHF20L1 LPIN2 SORL1 PTPRE NPTXR SPTA1 ETS1 PAX2 ELF4 SPIB GCC1 RNF25 EFS TNR DIRAS2 LRRK1 PTPRK ABCA12 INPP4B CCNA1 HSPA13 CDCP1 BRWD1
CEP57 ULK1 DMTN FXYD5 VPREB1 C1QL1 PTGES CSGALNACT2 TMEM100 CBX6 UNC13A SORCS3 PARP11 SLC22A4 IFNW1 GPR17 GYPE ST3GAL1 KMO S1PR4 SLC2A5 NTM KCNJ16 SLC12A5 MEP1B
GARS1 PTN XPO7 EVI2A CHODL THBS4 DOCK10 PTPRM FAABTP FAH ADAM12 PEX2 LIMD1 PHKA1 EAPP PIM2 PHKG2 SNAP91 STXBP1 BPGM PTPRG NOL3 PCDHB16 ALDH3A1 JADE2
HIVEP2 HSD17B11 NMNAT2 VLDLR VDR WNT7B ETV1 BAALC WNT2B UBE4A MACIR MAGEL2 PDE1B COL16A1 FRRS1L TAF1D CDPF1 TANC2 THY1 MUC1 FAM110B ADO MPDU1 TLR3 TASL
ADPRM ADAMTS3 CACNG3 STEEP1 REG3A CPLANE1 SRC DNM3 OMG ENPEP LDOC1 SLC16A4 FOXE1 PEX12 TNIK CYTL1 VWA5A LSAMP BTBD8 NOX5 VAMP4 ZNF783 PAX8

Decreased expression (203):
ST6GALNAC2 IARS2 CASP3 RPS5 DNM1L LOC124907782 MELK PSRC1 CDC20 CCNB1 B4GAT1 AURKB CCNA2 PCCB PGAM4 HERPUD1 NUP85 NGRN S100A4 ARFIP2 TIMM9 PLEKHJ1 GTPBP8 UBE2C ILK
PPP2R5E MYBL2 NFKBIA CAB39 PAFAH1B3 HSPB1 PCBD1 AKR7A2 TBC1D10C LSM6 ZC3H7A PCNA C5 SESN1 GSTM2 TCTN1 BPHL CRELD2 NCK1 OXA1L FRS2 MRPS7 ACBD3 NLRP2B DHX15
WASF3 MYOC HADH ATRAID UBE3C PGM1 COG4 MDH1 PSMG1 PLK1 CDK1 FAF1 JMJD6 NOL11 POLR1A GTF2A2 DEXI PKIG NAA15 DPH2 DNAAF5 ZNF586 XPO4 PCID2 TUBB6
SUV39H1 RENBP OLFML2A SNX11 ALDOC TMEM214 MRPL39 YKT6 TOP2A VAT1 SOAT2 HSD17B10 TMEM94 PRR7 TM9SF2 NT5DC2 UBE3B PDCD6IP KHDC4 LAP3 CCDC86 SNRNP25 RPS4Y1 ELAVL1 LRPPRC
SIX3 MRPL23 RCC1L KDM1A SDHC USP1 BLCAP EIF4H ABT1 FSTL3 SUMO4 NFU1 THOC1 MOK C2CD5 BIRC5 DHRS7 STAMBP P4HA2 CRTAP FIS1 EIF2D ATP5PD PPP2R3C CDCA3
RFC2 GINS2 RPL23A ZNF324 CCND3 AKAP8 ACVR2B DUSP11 AGL ANAPC1 CMTR1 NDUFS3 CTSH LLGL2 SMG8 PHB1 SUPV3L1 TSEN2 PDXDC1 DHRS7B CASP7 MAP2K1 RPS18 GINS1 TRIM31
TMEM147 GABARAPL2 DENND2D NUDT15 GRPEL1 UQCR11 TMEM176B TRIP10 DDB2 POLR2I ATP5MC1 ELOVL2 TMEM11 POLA2 RPLP1 USP14 SLC66A2 MTMR4 UBE2NL PRPSAP1 PTCD3 RPL41 TMEM50A GDPD5 RFC3
MKS1 SACM1L TTC27 SLC25A10 IER5 PMPCA LYPLA1 PDSS1 MSX1 GTF3C2 ERAL1 FCER2 VSIG4 MRPL9 TFF3 PLS3 COMMD1 CTNNAL1 NUP107 ITGB1BP1 TUBB4B RPS15 SELENOW NANS PRKAB2
SYNGR2 UBA2 TRAP1

Gene list: CRCGN013_HEPG2_24H:L13
emodin 20.0 um perturbation at 24 h in HEPG2 (Carcinogenome)
